Organism: Homo sapiens
Source: Enrichr library LINCS L1000 Chem Pert
Set type: genes differentially expressed after treatment with a drug or compound
Resource: https://clue.io/

Up-regulated or higher (125):
AARS1, ABCG1, ACKR3, ACTN1, ALDH2, ARHGEF2, ASNS, ATF4, BRD4, BTG3, CARS1, CD24, CD36, CDH1, CDKN1A, CEBPG, CEBPZ, CELF2, CEMIP, CLGN, CRY1, CSRP1, CTH, CXCL2, CXCL3,
CXCL8, DACH1, DDIT3, DDIT4, DDX10, DDX42, DNAJB9, DNAJC6, EGFR, EIF2S2, EIF5A, EPB41L3, ERG, EVI2A, F2RL1, FKBP11, FOLR1, FOXO3, FRZB, GADD45A, GARS1, GFPT1, GNAS, GOLGA8B, GPM6B,
GPX1, GRWD1, GSPT2, HMOX1, ID1, IFI27, IGKC, IGKV1-5, IGKV4-1, IGL, ISG20, ITGA6, KCNK1, LARP6, LIMCH1, LOC388796, MARS1, MFAP5, MICAL2, MICALL1, MTHFD2, NGDN, NUPR1, OLFML2A, PALLD,
PCK2, PHF20, PHGDH, PLK2, PMAIP1, POLR1D, POU2AF1, PPP1R16B, PROM1, PRRC2C, PTP4A1, PYCR1, RALA, RAPGEF2, RCAN1, RIOX2, RYBP, SARS1, SAT1, SCAND1, SCG5, SF1, SHMT2, SLC38A1, SLC3A2,
SLC7A1, SLC7A11, SMG7, SNCA, SNX11, SPINK1, SPINT2, SQSTM1, SRRM2, STC2, TAF1D, TARS1, TCF4, THBS1, TOX, TUFT1, UTP14A, WDR43, WNK1, XBP1, YARS1, YRDC, YTHDF1, ZC3H15, ZNF593

Down-regulated or lower (154):
AKAP7, ALDH1A3, ANP32E, ANPEP, ANXA11, ANXA6, APOBEC3B, AQP3, ASPM, ATAD2, ATP6V1A, B3GNT1, BAG3, BCL6, BIN1, BIRC5, BNIP3, BUB1, CAMK2N1, CAPG, CAV1, CAV2, CBR3, CCL5, CCNA2,
CCNF, CD99, CDK1, CENPF, CEP55, CETN2, CFI, COL1A2, COL3A1, COL6A1, COL6A2, CPD, CRABP2, CRIP2, CRYAB, CRYZ, CYBA, DBI, DCN, DEFB1, DLGAP5, DUSP6, E2F8, EIF5A, EMP2,
ETV1, FAM3C, FEN1, FGFR3, FHOD3, FKBP1A, G0S2, GALNT6, GAS1, GATM, GINS2, GLRX, GPD1L, GRB14, H4C3, HCAR3, HMGA2, HMMR, HNRNPA2B1, HOPX, HOXA10, HPGD, HS3ST1, HSD11B1, HSDL2,
HSPA6, HSPA8, HSPB1, IDH2, IGFBP7, KIF11, KIF14, KIF20A, KRT19, LIG1, LMNB1, LOXL1, LY6E, LYPD3, MARCKSL1, MB, MCM6, MDK, MEIS2, MKI67, MLLT11, MTMR11, NDC80, NEK2, NME4,
NR2F2, NREP, OBSL1, PBK, PCDH7, PCLAF, PKM, POLE2, PTGDS, RAC2, RAD23B, RARRES1, RGS1, RGS2, RHOBTB3, RRM1, RRM2, S100A10, S100A4, SEPTIN8, SERPINE2, SERPINF1, SHCBP1, SLC2A5, SLC3A1,
SMAD3, SMC2, SNX10, SORL1, SOX4, SPARC, SPDEF, STMN1, TACSTD2, TCTN1, TFPI, TMEM14A, TNC, TNFSF10, TNNT1, TOP2A, TRIB2, TRIP13, TSPAN6, TUBA1A, TUBB, TUBB4B, TUSC3, TWF2, TYMS,
USP13, VCAN, WNT5A, WWTR1

Gene list: LJP008 PC3 24H-azacitidine-10
